Organism: Homo sapiens
Source: Enrichr library LINCS L1000 Chem Pert
Set type: genes differentially expressed after treatment with a drug or compound
Resource: https://clue.io/

Up-regulated or higher (32):
- ADH5 (alcohol dehydrogenase 5 (class III), chi polypeptide)
- AFF1 (ALF transcription elongation factor 1)
- ALDH7A1 (aldehyde dehydrogenase 7 family member A1)
- AP2S1 (adaptor related protein complex 2 subunit sigma 1)
- APOC4 (apolipoprotein C4)
- ASGR2 (asialoglycoprotein receptor 2)
- ATP6V0E1 (ATPase H+ transporting V0 subunit e1)
- AURKA (aurora kinase A)
- CYP51A1 (cytochrome P450 family 51 subfamily A member 1)
- DHRS12 (dehydrogenase/reductase 12)
- DNAH17 (dynein axonemal heavy chain 17)
- EPS8 (EGFR pathway substrate 8, signaling adaptor)
- FZD9 (frizzled class receptor 9)
- HACD3 (3-hydroxyacyl-CoA dehydratase 3)
- HINT1 (histidine triad nucleotide binding protein 1)
- HSPA8 (heat shock protein family A (Hsp70) member 8)
- HSPH1 (heat shock protein family H (Hsp110) member 1)
- ITGB3 (integrin subunit beta 3)
- JUN (Jun proto-oncogene, AP-1 transcription factor subunit)
- KIAA0753 (KIAA0753)
- MELK (maternal embryonic leucine zipper kinase)
- NPBWR2 (neuropeptides B and W receptor 2)
- NR2F6 (nuclear receptor subfamily 2 group F member 6)
- PMPCA (peptidase, mitochondrial processing subunit alpha)
- PNLIPRP2 (pancreatic lipase related protein 2 (gene/pseudogene))
- RAD54L2 (RAD54 like 2)
- RARB (retinoic acid receptor beta)
- SHB (SH2 domain containing adaptor protein B)
- ST3GAL5 (ST3 beta-galactoside alpha-2,3-sialyltransferase 5)
- ST3GAL6 (ST3 beta-galactoside alpha-2,3-sialyltransferase 6)
- ZNF821 (zinc finger protein 821)
- ZWINT (ZW10 interacting kinetochore protein)

Down-regulated or lower (25):
ADGRE5, ARHGAP25, C8orf44, CDC45, CNIH1, CNOT6, DTNA, EAF2, EGFR, EI24, EIF5A, ENOPH1, GNB1, HAVCR1, HHLA1, HROB, HUS1, LPGAT1, MCTP1, NPM1, NTRK2, PPFIBP2, PPIA, RAB3GAP2, YRDC

Gene list: CPC009 A375 6H-BRD-K15716662-10.0
